Set: Tcf3 KO mouse GSE26788 sample 1544
Species: Mus musculus
Database: Enrichr library Gene Perturbations from GEO
Study: GSE26788
Set type: genes differentially expressed after knockdown, knockout, mutation or overexpression of the named gene
Resource: http://www.ncbi.nlm.nih.gov/geo/

Up-regulated or higher (249):
0710001D07Rik, 1600014C23Rik, 1700063H04Rik, 1700123O20Rik, 1810024B03Rik, 2610524H06Rik, 4930556J24Rik, 4932416K20Rik, Actb, Agpat2, Alg2, Ankrd11, Ankrd13a, Antkmt, Anxa1, Apex1, Apoe, Arhgap45, Arhgdib, Atp5mj, AW112010, Baz2b, BC049762, Birc5, Borcs6,
C1rb, Calml4, Ccdc148, Ccl19, Cd27, Cd63, Cd81, Cdc42bpg, Cdc42ep3, Chchd1, Cldn5, Clec3b, Clec4a2, Clec4b1, Clns1a, Cnbp, Cnpy3, Cog6, Col1a1, Coprs, Cpxm1, Csf2ra, Csnk2b, Ctdspl, Cwc15,
Cyp2d22, Cyp4f13, Ddx55, Defa20, Dph5, Dut, Ecel1, Eif3k, Elane, Enox1, Ephx2, Exo5, F11r, Fads2, Fam171a2, Fdx2, Fgd5, Fgl1, Galnt12, Gatad2a, Gdi2, Gimap4, Gimap6, Gm15247x, Gpi1,
Gpr63, Grcc10, Guca2a, Gxylt1, H2-D1, H2-Q4, H2ax, H2az1, Hcst, Hdhd3, Hexa, Hirip3, Hmg20b, Hoxa5, Hp, Hsd17b10, Hsp90b1, Ide, Ifi204, Ifitm1, Ifitm3, Ift20, Ift43, Itgb3, Jmjd6,
Jtb, Junb, Kif23, Kif2c, Klhl26, Klk8, Klrd1, Krt13, Krt83, Krt86, Krtap16-3, Krtap19-1, Krtap19-9a, Krtap21-1, Krtap6-1, Krtap6-3, Lamtor2, Lars2, Llph, Lman2l, Ltf, Ly6i, Lyl1, Lzic, Man1b1,
Map1lc3b, Map3k5, Matk, Mcfd2, Mcts1, Mdh2, Mkrn1, Mmp8, Mpo, Mrgbp, Mrpl12, Mrpl36, Mrps16, Myl12b, Naip5, Ndufa5, Ndufb11b, Ndufb6, Ndufb9, Neat1, Neu1, Nfkbia, Nit2, Nlrp5-ps, Nupr1,
Nxn, Olfml2b, Or2a20, Or5w1, Or9s14, Oxtr, Pds5a, Pfdn6, Pfn1, Pglyrp2, Phrf1, Pigt, Pigz, Pink1, Pkm, Pld4, Polr2b, Pomp, Pou3f3, Ppie, Ppp1r11, Ppp1r12c, Pprc1, Psen2, Psmd11,
Ptprk, Ptprz1, Rack1, Rai2, Rasal3, Rasl2-9, Rbm42, Rhog, Rhoh, Ring1, Rnase2a, Rnasek, Rpl12, Rpl13a, Rpl15, Rpl17, Rpl18, Rpl18a, Rpl23, Rpl30, Rpl32, Rpl35, Rpl36al, Rpl36a, Rpl37, Rpl41,
Rpl9, Rps11, Rps16, Rps17, Rps18, Rps3, Rps7, Rps9, Samd10, Scap, Sec61a1, Sh3bp2, Slc15a4, Slc25a5, Slc39a13, Smok4a, Sod2, Sorl1, Spry1, Sqle, Ssrp1, Stmn1, Sumo1, Swi5, Taco1,
Tamalin, Teddm1a, Tekt5, Tent5a, Tfr2, Thap11, Tmem176b, Tmem254, Tmsb4x, Tnnt1, Traip, Txnl4a, Tyk2, Tysnd1, Ubl5, Ubxn6, Ugt2b34, Uqcrh, Uvrag, Wdr1, Ypel3, Zc3h18, Zfp729a

Down-regulated or lower (351):
1110004F10Rik, 1700066C05Rik, 2310079G19Rik, 2510022D24Rik, 5031410I06Rik, 6030499A19RIK, 8030498J20Rik, AB010352, Acsl5, Adcy6, Adgra3, Adissp, AI987944, Airim, Ak2, Akap8l, Aldh1a1, Aldh2, Aldoa, Alox5ap, Alyref2, Amy1, Angptl6, Arf1, Arhgap9,
Arl6ip5, Armc5, Arpc1b, Asf1b, Atg9b, Atp5f1e, Atp6v0e, Aup1, Banf1, BC005624, BC026762, BC037034, Bcdin3d, Bcl3, Bex4, Bloc1s3, Bst2, C1qtnf12, C1rl, Camp, Capzb, Casp8, Ccdc121, Ccl2, Ccl6,
Ccz1, Cd2bp2, Cd74, Cdk18, Cdt1, Celf4, Cep250, Cfp, Cgrrf1, Champ1, Chtf18, Cited1, Cldn15, Clec2d, Clic1, Cmklr1, Cmtm7, Coa8, Coro1b, Cox6a1, Cox7b, Crnkl1, Csrp1, Cstf2, Ctcf,
Ctdnep1, Ctdsp1, Ctsg, Ctsz, Cxxc1, D14Ertd426e, D930027P08Rik, Dctn2, Dctn6, Ddx6, Dnajc8, Dpp7, Drosha, Eaf2, Echdc2, Eef1a1, Efl1, Eif3f, Emilin1, Eml2, Etv5, Exoc8, Fam167a, Fam50a, Fcgrt,
Fkbp8, Foxj2, Frs3, Fscn3, Ftl1, Fxyd5, Gas5, Gata3, Gatb, Rgs16, Gipc1, Gipc3, Glud1, Gm10158, Gm3373, Gm5589, Gm6548, Gm6607, Gng10, Grsf1, Gsta4, Gstt3, Gstz1, Gtf2a2, Gtf3a,
Gsr, H1f8, H2-M2, H2-Q2, H2-Q5, H2-Q7, H2-T23, H2ac1, H2ac20, H3c4, H4c14, H4c4, H4c6, Hdac1, Hdgf, Hdgfl1, Hmox2, Hook2, Hoxc10, Hpse, Hsd17b2, Hsd17b6, Idh3b, Il11ra1, Il17ra,
Ilf2, Impdh2, Irag2, Isy1, Itfg2, Josd2, Kat5, Kcns1, Klf6, Klhdc4, Laptm5, Lbh, Lcn2, Leprot, Lgals9, Lman2, Ly6a, Ly6c2, Ly6e, Maged1, Mageh1, Magoh, Map3k7, Med10, Med11,
Mrpl42, Mrpl51, Mrpl55, Mrps11, Mrps12, Mrps35, Msi2, Psap, Mtif3, Mtres1, Myl10, Naa40, Naca, Ndc1, Ndrg2, Ndufa1, Ndufa2, Ndufb4, Ndufs3, Ndufv3, Ninj1, Npm1, Npm3, Nudcd3, Or5j3,
Orai3, Os9, Otud5, Pa2g4, Paics, Pals2, Patl1, Pdia3, Pea15a, Pfdn5, Phf5a, Phyhip, Pif1, Pin4, Pmpcb, Pnn, Pnpla7, Ppp4c, Prh1, Prkcsh, Prph, Psma5, Psmb10, Psmb8, Psmd1,
Ptbp1, Pygm, R3hdm4, Ralgds, Ranbp9, Rassf1, Rassf7, Rbm17, Rcc1, Rcc2, Reep2, Retnlg, Rexo2, Rin2, Ripor1, Rit1, Rp9, Rpa1, Rpl19, Rpl22, Rpl26, Rpl28, Rpl29, Rpl3, Rpl34,
Rpl39, Rpl5, Rpl7, Rpl8, Rplp0, Rplp2, Rps26, Rps6, Rps8, Rpsa, Rrp1, Rsl24d1, Rsrp1, Rwdd2b, S100a10, S100a11, S100a13, S100a9, Sem1, Senp3, Sh2b2, Sharpin, Shc3, Slc22a1, Slc22a17,
Slc25a1, Snrpd1, Acat2, Spr, Sprr3, Srrm2, Srsf5, Stat5a, Stk24, Sts, Stx4a, Stx5a, Sult1a1, Sun2, Syde1, Sytl4, Szt2, Tbc1d22b, Tceal9, Tcirg1, Tesk1, Tle5, Tmed4, Tmem14c, Tmem181a,
Tmem39b, Tmem68, Tmsb10, Tnfsf13, Tor1a, Lcp1, Tpcn2, Tpra1, Tpt1, Tsnaxip1, Ttc39b, Ttyh3, Tuba1b, Tuba1c, Tubb2a, Tubb5, Txn1, Tyrobp, U2af1, Ubc, Ubp1, Ubxn8, Uchl3, Unc13d, Uqcrb,
Vamp8, Vav1, Vdac3, Vrk3, Wdr24, Xlr5c, Zc3h11a, Zcchc7, Zfas1, Zfp110, Zfp119b, Zfp13, Zfp345, Zfp410, Zfp442, Zfp467, Zfp746, Zfp771, Zfp932, Zfp946, Zfp975, Zfp982, Zfp985, Zfp987, Zfp994,
Zranb2
